AE-38-EW82_0.1uM
Homo sapiens, Harmonizome dataset NIBR DRUG-seq U2OS MoA Box Gene Expression Profiles

Dose=0.1uM (Novartis)

Set type: drug perturbation
Association: gene-drug perturbation associations by differential expression of gene following drug perturbation
Measurement: gene expression by RNA-seq

Increased expression (6):
MYL6, PSMG3, NUP93, RPL18A, RPS14, ECI1
